Torkinib_SNU-423
Homo sapiens, Harmonizome dataset Tahoe Therapeutics Tahoe 100M Perturbation Atlas

Torkinib perturbation in SNU-423 cell line (Tahoe Therapeutics)

Set type: drug perturbation
Association: gene-drug perturbation associations by differential expression of gene following drug perturbation
Measurement: gene expression by RNA-seq

Increased expression (100):
FTH1, EEF1A1, HDAC9, KCNMA1, HIVEP2, SQSTM1, SOD2, HSP90AB1, NAV2, EEF2, ZSWIM6, MYH9, TRIO, PPP1R15A, SFTPA2, FNIP1, HSP90AA1, RAB7A, RND3, NFATC2, RPL23, MYOF, ZMIZ1, GBE1, APLP2,
NEDD4L, HSP90B1, GRIN2A, ICAM1, TNFAIP3, DUSP10, ABTB2, SOX9, BIRC3, POTEF, ARIH1, FAM107B, VIM, CALR, ENO1, ADM, RPS4X, GOLGB1, RFX3, NPM1, GADD45B, PCBP2, ASPH, JMJD1C, INTS6,
MORF4L2, NOTCH2, SYNJ2, ANXA1, BACE2, RHOBTB3, SLC2A3, RBFOX1, HSPD1, PABPC1, FMNL2, LAMC1, SLC30A1, PDCD4, MAGI2, IRAK2, RPS12, RPL3, GPHN, GAPDH, BHLHE40, OSBPL8, RYBP, CAMK1D, RUNX1,
ANKRD1, RPL27A, IGFN1, SPTAN1, CREB5, RFX2, ARRDC3, VAC14, ANKRD28, RACK1, SERINC5, GPC6, SLC39A14, RPS18, ARL8B, FOS, HSPA8, LARGE1, CRY1, LOC112694756, ABL2, HNRNPA1, SVIL, SMG1, RPLP0

Decreased expression (100):
FN1, FRMD4A, NAMPT, GLIS3, BICC1, ZMYND8, PAPPA, VCL, PHLDB2, RAI14, ELL2, SPARC, DST, EXT1, TANC2, ABCA1, UGCG, RTN4, HIF1A, TFPI, ITGB1, FNDC3B, RNF213, IFIT3, NABP1,
P4HA2, THBS1, DCBLD2, SCD, TPM4, WSB1, PTPN12, C3, EDIL3, TOP2A, MAML2, ATRX, SLC38A2, CASK, HMGA2, ZNF292, NHS, TPT1, MKI67, RIGI, LRRC7, THOC2, MARCKS, STAT1, COL1A1,
SBF2, DIAPH2, PALLD, RRBP1, VCAN, PGK1, ACSL4, FTL, KHDRBS1, EGFR, ANLN, FRMD5, IFI16, OSMR, CALD1, RBMS3, PTPRK, RUNX2, TMSB10, CADM1, TENM2, CD2AP, NCKAP5, PNISR, ARPC2,
ZNFX1, SUPT3H, HDAC8, DLG1, MX1, CDCP1, IFI6, PLPP6, TXNRD1, IFIT2, CLIC4, TNNC1, TUBB, DIAPH3, COL8A1, PARP14, COL1A2, CLMP, AHNAK, CENPF, BRWD3, ADAM12, SERPINE1, BCAR3, DDX17
